LY294002
Homo sapiens, PTMsigDB

Category: sites that change under a treatment, curated by PhosphoSitePlus

Proteins with sites that go down (13):
- RICTOR (RPTOR independent companion of MTOR complex 2): T1135 down; PMID 19935711, 20832730
- EGFR (epidermal growth factor receptor): Y1172 down; PMID 14512423, 15548697
- BAD (BCL2 associated agonist of cell death): S75 down; S99 down; PMID 16847055, 16767165, 21187157, 21419810, 12970779, 12556562 and 1 more
- RPS6 (ribosomal protein S6): S235 down; S236 down; PMID 16301994, 15208673, 20124472, 19935711, 24662264
- AKT1 (AKT serine/threonine kinase 1): T308 down; PMID 12138162, 15047842, 16847055, 15994200, 12556562, 15818404 and 9 more
- GSK3A (glycogen synthase kinase 3 alpha): S21 down; PMID 11956225, 16767165
- CDKN1A (cyclin dependent kinase inhibitor 1A): T145 down; PMID 11463845, 11231573, 17855660
- RPS6KB1 (ribosomal protein S6 kinase B1): T412 down; PMID 12807916, 15809305, 12970779, 15028555, 17724079, 15208673 and 5 more
- RAF1 (Raf-1 proto-oncogene, serine/threonine kinase): S259 down; PMID 15047712, 20212043
- AR (androgen receptor): S792 down; S215 down; PMID 11404460, 17470458, 18332867
- FOXO3 (forkhead box O3): T32 down; S253 down; PMID 20110348, 20054340, 25132260
- GSK3B (glycogen synthase kinase 3 beta): S9 down; PMID 11956225, 14988390, 15818404, 12764143, 16767165, 12900420 and 4 more
- MAPT (microtubule associated protein tau): S202 down; PMID 16787414, 17971449

Proteins with sites that go both ways (1):
- CDKN1B (cyclin dependent kinase inhibitor 1B): S10 up; T157 down; PMID 15280662, 19047162, 12244303, 12244301, 12244302, 15743786 and 2 more
